Gene list: Ribociclib_COLO 205
Species: Homo sapiens
Database: Harmonizome dataset Tahoe Therapeutics Tahoe 100M Perturbation Atlas
Description: Ribociclib perturbation in COLO 205 cell line (Tahoe Therapeutics)
Set type: drug perturbation
Association: gene-drug perturbation associations by differential expression of gene following drug perturbation
Measurement: gene expression by RNA-seq

Increased expression (100):
HSPA5, HSP90B1, MBNL2, UBR2, BTBD9, CANX, AHI1, P4HA1, RNF149, PHF3, SCD, ZMYM2, GOLGA4, FNDC3A, OGA, GRK3, PARP4, SREBF2, AP3B1, ATP2C2, KMT2C, H1-0, TTC3, MON2, SEC24D,
B4GALT5, FNIP1, MCTP2, UBAC2, PAN3, GBE1, NPEPPS, YEATS2, KDM3A, STARD4, PJA2, PATJ, AHNAK, NF1, RBM39, SBF2, PTEN, TM9SF2, RAB1A, HELZ, UTY, HDLBP, RNF43, ESYT2, PIK3C2A,
FNDC3B, RBM26, DDX17, PDIA4, ZDHHC20, COG6, PRELID2, GOLPH3L, PCK1, ZBTB20, UBR5, BIRC6, DLG1, PUM2, METTL15, COPB2, PRRC1, ERP44, DIAPH3, KANSL1, PPP1R12B, NIPSNAP2, TMEM39A, ITCH, AGR2,
TUBGCP3, ARFGEF2, USP3, MXI1, PDIA5, ZNF638, ANKHD1, TRIM2, GOLGA2, SLF2, GRAMD2B, NCOR1, BNIP3L, USPL1, FDPS, DENND4C, SUCO, SEC22A, SFXN1, TAOK1, SPG11, AFF1, LMAN1, CLTC, NEDD9

Decreased expression (100):
B2M, EGR1, LMO7, ANXA2, GAPDH, LCN2, RNF213, C6orf132, IFI6, DNAJC15, AREG, CYP3A5, MYO1E, INTS6, MX1, SPTBN1, EZR, FTL, TJP1, MX2, LOC102724023, PKM, STAT1, RAB7A, RIGI,
IFI27, EPSTI1, SP100, JUN, VCL, IFIT3, LRCH1, ZSWIM6, STS, STAT3, SYNE2, GCLC, ITGA6, PERP, ERN1, EIF2AK2, MACC1, TNFRSF21, ACTG1, VMP1, MCL1, CCNL1, RSAD2, AKAP13, EXT1,
MT2A, PABPC1, POTEF, ERBIN, IRF1, TMSB10, NCKAP5, PLSCR2, TM4SF19, EFNB2, FTH1, CST3, LOC112694756, DIAPH1, RPL23, CLDN4, HSP90AA1, NFAT5, SHB, IFITM3, CTNNB1, FOS, SLC38A1, EPS8, TMC5,
PLSCR1, NABP1, STK24, DDX5, RPL35A, YWHAB, MCTP1, CATSPERB, SMAD3, TSC22D1, RPLP1, SERPINB1, NFKBIZ, HLA-B, POU2F2, TPI1, IRS2, RPS19, ZNFX1, BCL2L1, RPL31, BAIAP2L1, ARHGAP26, TM4SF1, GPRC5A
